Organism: Homo sapiens
Source: Enrichr library LINCS L1000 Chem Pert
Set type: genes differentially expressed after treatment with a drug or compound
Resource: https://clue.io/

Up-regulated or higher (74):
APMAP, ENPP1, SCYL3, WSB1, KCNQ2, BTN3A2, CTF1, SLC5A6, PTMA, CCL25, JPT2, STX1A, FAM149B1, CLN8, PRPF4, ASRGL1, MVB12B, ZNF839, CALM1, PLCE1, EIF4B, EDA, ING1, CHML, DCHS2,
ATXN2L, B4GALT3, INF2, COL4A3, UBQLN2, CRY2, ERG28, LDLRAP1, POLR1HASP, ZRSR2, GUF1, HSD17B11, ASPN, ZNF84, TM4SF1, GRID2, CBLL1, MAP2K2, CD209, IKZF1, TMEM230, COCH, NCR3, ALDH7A1, PCDH7,
C2CD5, ADH5, FERMT2, CDC14B, CEP76, ZP2, ADRA2A, CYLD, GREM2, NPHP4, BAX, ATP2C1, ZNHIT1, HLA-DRA, ZNRF4, ASMTL, CA14, GPD2, ZNF93, TACC2, SNCA, ARHGEF18, IL22RA1, ADCY2

Down-regulated or lower (44):
- CASKIN2 (CASK interacting protein 2)
- ATRN (attractin)
- GNA12 (G protein subunit alpha 12)
- AMT (aminomethyltransferase)
- ZNF586 (zinc finger protein 586)
- KLHL21 (kelch like family member 21)
- DDX27 (DEAD-box helicase 27)
- IGHM (immunoglobulin heavy constant mu)
- ELK4 (ETS transcription factor ELK4)
- HSPH1 (heat shock protein family H (Hsp110) member 1)
- GNAS (GNAS complex locus)
- COPB2 (coat protein complex I subunit beta 2)
- DAXX (death domain associated protein)
- CCND3 (cyclin D3)
- DNAJC4 (DnaJ heat shock protein family (Hsp40) member C4)
- DPF2 (double PHD fingers 2)
- DCAF7 (DDB1 and CUL4 associated factor 7)
- SESN1 (sestrin 1)
- ATP8B4 (ATPase phospholipid transporting 8B4 (putative))
- BSPRY (B-box and SPRY domain containing)
- GPR88 (G protein-coupled receptor 88)
- CYLD (CYLD lysine 63 deubiquitinase)
- MACF1 (microtubule actin crosslinking factor 1)
- AMZ2 (archaelysin family metallopeptidase 2)
- GTPBP10 (GTP binding protein 10)
- EML3 (EMAP like 3)
- WASHC3 (WASH complex subunit 3)
- DSP (desmoplakin)
- HCG4B (HLA complex group 4B)
- CLCNKB (chloride voltage-gated channel Kb)
- EED (embryonic ectoderm development)
- NTRK2 (neurotrophic receptor tyrosine kinase 2)
- HFE (homeostatic iron regulator)
- CA12 (carbonic anhydrase 12)
- AIMP2 (aminoacyl tRNA synthetase complex interacting multifunctional protein 2)
- MELK (maternal embryonic leucine zipper kinase)
- CPNE1 (copine 1)
- HLA-DRB6 (major histocompatibility complex, class II, DR beta 6 (pseudogene))
- FKBP4 (FKBP prolyl isomerase 4)
- PLEKHM1 (pleckstrin homology and RUN domain containing M1)
- PHGDH (phosphoglycerate dehydrogenase)
- SERPINA6 (serpin family A member 6)
- PLEKHH3 (pleckstrin homology, MyTH4 and FERM domain containing H3)
- HMBS (hydroxymethylbilane synthase)

Gene set: CPC006 SW620 6H-BRD-K56343971-10.0
